Set: CPC006 A673 6H-b675700.cdx-0.04
Species: Homo sapiens
Database: Enrichr library LINCS L1000 Chem Pert
Set type: genes differentially expressed after treatment with a drug or compound
Resource: https://clue.io/

Up-regulated or higher (91):
- RREB1 (ras responsive element binding protein 1)
- GRB7 (growth factor receptor bound protein 7)
- HSPH1 (heat shock protein family H (Hsp110) member 1)
- RABL6 (RAB, member RAS oncogene family like 6)
- HLA-DRA (major histocompatibility complex, class II, DR alpha)
- CFH (complement factor H)
- SPACA9 (sperm acrosome associated 9)
- ADH5 (alcohol dehydrogenase 5 (class III), chi polypeptide)
- TMEM132A (transmembrane protein 132A)
- GNL3L (G protein nucleolar 3 like)
- AASS (aminoadipate-semialdehyde synthase)
- C11orf71 (chromosome 11 open reading frame 71)
- ATP2B2 (ATPase plasma membrane Ca2+ transporting 2)
- GULP1 (GULP PTB domain containing engulfment adaptor 1)
- LOXL1 (lysyl oxidase like 1)
- ANXA2P1 (annexin A2 pseudogene 1)
- DPM2 (dolichyl-phosphate mannosyltransferase subunit 2, regulatory)
- RHOA (ras homolog family member A)
- BSPRY (B-box and SPRY domain containing)
- CALM3 (calmodulin 3)
- ZNF586 (zinc finger protein 586)
- SOX11 (SRY-box transcription factor 11)
- ERLIN1 (ER lipid raft associated 1)
- SH3BP5 (SH3 domain binding protein 5)
- PPP1R14B (protein phosphatase 1 regulatory inhibitor subunit 14B)
- MNAT1 (MNAT1 component of CDK activating kinase)
- PHGDH (phosphoglycerate dehydrogenase)
- ELL (elongation factor for RNA polymerase II)
- NREP (neuronal regeneration related protein)
- RPA1 (replication protein A1)
- ZNHIT3 (zinc finger HIT-type containing 3)
- PTK2B (protein tyrosine kinase 2 beta)
- MFSD1 (major facilitator superfamily domain containing 1)
- PTMA (prothymosin alpha)
- SLC30A10 (solute carrier family 30 member 10)
- RFX1 (regulatory factor X1)
- ANXA2P2 (annexin A2 pseudogene 2)
- IFNA2 (interferon alpha 2)
- RGS2 (regulator of G protein signaling 2)
- DDX28 (DEAD-box helicase 28)
- SPATA6 (spermatogenesis associated 6)
- APEH (acylaminoacyl-peptide hydrolase)
- CRB1 (crumbs cell polarity complex component 1)
- COQ8A (coenzyme Q8A)
- ARID4B (AT-rich interaction domain 4B)
- SPINK2 (serine peptidase inhibitor Kazal type 2)
- MELK (maternal embryonic leucine zipper kinase)
- CCL25 (C-C motif chemokine ligand 25)
- HSP90B1 (heat shock protein 90 beta family member 1)
- DHRS12 (dehydrogenase/reductase 12)
- NALF2 (NALCN channel auxiliary factor 2)
- ASRGL1 (asparaginase and isoaspartyl peptidase 1)
- SMC1A (structural maintenance of chromosomes 1A)
- UBQLN2 (ubiquilin 2)
- TMEM258 (transmembrane protein 258)
- CD4 (CD4 molecule)
- C2CD5 (C2 calcium dependent domain containing 5)
- AMZ2 (archaelysin family metallopeptidase 2)
- UTP14A (UTP14A small subunit processome component)
- LAMA4 (laminin subunit alpha 4)
- DMAC2 (distal membrane arm assembly component 2)
- IGHM (immunoglobulin heavy constant mu)
- MPC2 (mitochondrial pyruvate carrier 2)
- UBE2C (ubiquitin conjugating enzyme E2 C)
- HNF4G (hepatocyte nuclear factor 4 gamma)
- CD40 (CD40 molecule)
- HNRNPH2 (heterogeneous nuclear ribonucleoprotein H2)
- CRY2 (cryptochrome circadian regulator 2)
- EPOR (erythropoietin receptor)
- GYS1 (glycogen synthase 1)
- CROCC (ciliary rootlet coiled-coil, rootletin)
- AP2S1 (adaptor related protein complex 2 subunit sigma 1)
- EBP (EBP cholestenol delta-isomerase)
- LOX (lysyl oxidase)
- CRTC3 (CREB regulated transcription coactivator 3)
- PAN2 (poly(A) specific ribonuclease subunit PAN2)
- AKR1B1 (aldo-keto reductase family 1 member B)
- ALDOB (aldolase, fructose-bisphosphate B)
- PKP3 (plakophilin 3)
- DICER1 (dicer 1, ribonuclease III)
- CDHR1 (cadherin related family member 1)
- C5 (complement C5)
- CTRB2 (chymotrypsinogen B2)
- TRIM13 (tripartite motif containing 13)
- ADCYAP1 (adenylate cyclase activating polypeptide 1)
- PAX8 (paired box 8)
- GHITM (growth hormone inducible transmembrane protein)
- RFC2 (replication factor C subunit 2)
- CDH3 (cadherin 3)
- ZNF787 (zinc finger protein 787)
- ARL6IP1 (ARL6 interacting reticulophagy regulator 1)

Down-regulated or lower (52):
- ABCC5 (ATP binding cassette subfamily C member 5)
- ADK (adenosine kinase)
- ALDOA (aldolase, fructose-bisphosphate A)
- APOE (apolipoprotein E)
- ASAP2 (ArfGAP with SH3 domain, ankyrin repeat and PH domain 2)
- ATP8B2 (ATPase phospholipid transporting 8B2)
- BTD (biotinidase)
- CADM4 (cell adhesion molecule 4)
- CAP2 (cyclase associated actin cytoskeleton regulatory protein 2)
- CDC42EP4 (CDC42 effector protein 4)
- CEBPD (CCAAT enhancer binding protein delta)
- CHP2 (calcineurin like EF-hand protein 2)
- CLEC1B (C-type lectin domain family 1 member B)
- COL4A3 (collagen type IV alpha 3 chain)
- COMMD8 (COMM domain containing 8)
- COPB2 (coat protein complex I subunit beta 2)
- CTTN (cortactin)
- CYLD (CYLD lysine 63 deubiquitinase)
- DDR1 (discoidin domain receptor tyrosine kinase 1)
- DIPK2B (divergent protein kinase domain 2B)
- EGFR (epidermal growth factor receptor)
- ELK4 (ETS transcription factor ELK4)
- ERG28 (ergosterol biosynthesis 28 homolog)
- GAPVD1 (GTPase activating protein and VPS9 domains 1)
- GJB5 (gap junction protein beta 5)
- GMNN (geminin DNA replication inhibitor)
- GRB10 (growth factor receptor bound protein 10)
- GRM5 (glutamate metabotropic receptor 5)
- HBS1L (HBS1 like translational GTPase)
- HDAC6 (histone deacetylase 6)
- IFT74 (intraflagellar transport 74)
- IGF1R (insulin like growth factor 1 receptor)
- IGF2R (insulin like growth factor 2 receptor)
- ITGBL1 (integrin subunit beta like 1)
- JMJD7 (jumonji domain containing 7)
- KAT8 (lysine acetyltransferase 8)
- KAZALD1 (Kazal type serine peptidase inhibitor domain 1)
- KIAA0509
- MAPKBP1 (mitogen-activated protein kinase binding protein 1)
- MSH6 (mutS homolog 6)
- NR3C1 (nuclear receptor subfamily 3 group C member 1)
- NR3C2 (nuclear receptor subfamily 3 group C member 2)
- NRXN2 (neurexin 2)
- NTRK2 (neurotrophic receptor tyrosine kinase 2)
- PLK1 (polo like kinase 1)
- PPP1CA (protein phosphatase 1 catalytic subunit alpha)
- PRUNE1 (prune exopolyphosphatase 1)
- PSMG1 (proteasome assembly chaperone 1)
- TP53BP1 (tumor protein p53 binding protein 1)
- UBR7 (ubiquitin protein ligase E3 component n-recognin 7)
- ZNF821 (zinc finger protein 821)
- ZNF83 (zinc finger protein 83)
